lovastatin-2854
Homo sapiens, Harmonizome dataset CMAP Signatures of Differentially Expressed Genes for Small Molecules

Set type: small molecule perturbation
Association: gene-small molecule associations by differential expression of gene following small molecule perturbation
Measurement: gene expression by microarray

Increased expression (99):
- RPH3A (rabphilin 3A)
- MAFF (MAF bZIP transcription factor F)
- KDM4C (lysine demethylase 4C)
- GUSBP3 (GUSB pseudogene 3)
- RHOB (ras homolog family member B)
- CCDC68 (coiled-coil domain containing 68)
- LIME1 (Lck interacting transmembrane adaptor 1)
- SFI1 (SFI1 centrin binding protein)
- FLCN (folliculin)
- TNFAIP3 (TNF alpha induced protein 3)
- DDIT4 (DNA damage inducible transcript 4)
- FGFR1 (fibroblast growth factor receptor 1)
- RALGPS2 (Ral GEF with PH domain and SH3 binding motif 2)
- PLEKHG6 (pleckstrin homology and RhoGEF domain containing G6)
- ATF3 (activating transcription factor 3)
- FADS2 (fatty acid desaturase 2)
- ARTN (artemin)
- TDRKH (tudor and KH domain containing)
- IL6ST (interleukin 6 cytokine family signal transducer)
- SYNGR3 (synaptogyrin 3)
- KLF2 (KLF transcription factor 2)
- CFLAR (CASP8 and FADD like apoptosis regulator)
- TMC6 (transmembrane channel like 6)
- MEX3D (mex-3 RNA binding family member D)
- ISG20 (interferon stimulated exonuclease gene 20)
- QPCTL (glutaminyl-peptide cyclotransferase like)
- ATN1 (atrophin 1)
- MKNK2 (MAPK interacting serine/threonine kinase 2)
- NFKBIB (NFKB inhibitor beta)
- FOS (Fos proto-oncogene, AP-1 transcription factor subunit)
- NR4A2 (nuclear receptor subfamily 4 group A member 2)
- MED18 (mediator complex subunit 18)
- SPARC (secreted protein acidic and cysteine rich)
- NEAT1 (nuclear paraspeckle assembly transcript 1)
- CGA (glycoprotein hormones, alpha polypeptide)
- GABBR2 (gamma-aminobutyric acid type B receptor subunit 2)
- BDKRB2 (bradykinin receptor B2)
- SPDEF (SAM pointed domain containing ETS transcription factor)
- DBT (dihydrolipoamide branched chain transacylase E2)
- DLX2 (distal-less homeobox 2)
- NDUFA5 (NADH:ubiquinone oxidoreductase subunit A5)
- H3C2 (H3 clustered histone 2)
- NME5 (NME/NM23 family member 5)
- JUN (Jun proto-oncogene, AP-1 transcription factor subunit)
- BBLN (bublin coiled coil protein)
- RBPMS (RNA binding protein, mRNA processing factor)
- RNF39 (ring finger protein 39)
- INHBE (inhibin subunit beta E)
- TEP1 (telomerase associated protein 1)
- PLCD1 (phospholipase C delta 1)
- BAZ2A (bromodomain adjacent to zinc finger domain 2A)
- RHOBTB2 (Rho related BTB domain containing 2)
- MAPK10 (mitogen-activated protein kinase 10)
- PRKAR1B (protein kinase cAMP-dependent type I regulatory subunit beta)
- TRAK1 (trafficking kinesin protein 1)
- PRKAG2 (protein kinase AMP-activated non-catalytic subunit gamma 2)
- ZFYVE9 (zinc finger FYVE-type containing 9)
- ADORA1 (adenosine A1 receptor)
- PCNX1 (pecanex 1)
- GINS4 (GINS complex subunit 4)
- ATM (ATM serine/threonine kinase)
- FCMR (Fc mu receptor)
- ZNF862 (zinc finger protein 862)
- LIMK2 (LIM domain kinase 2)
- PLA2G4C (phospholipase A2 group IVC)
- SEL1L (SEL1L adaptor subunit of SYVN1 ubiquitin ligase)
- PRRG4 (proline rich and Gla domain 4)
- PCDHB11 (protocadherin beta 11)
- ACACB (acetyl-CoA carboxylase beta)
- PEX26 (peroxisomal biogenesis factor 26)
- CCDC40 (coiled-coil domain 40 molecular ruler complex subunit)
- AQP3 (aquaporin 3 (Gill blood group))
- EGR1 (early growth response 1)
- CLN8 (CLN8 transmembrane ER and ERGIC protein)
- CXCR4 (C-X-C motif chemokine receptor 4)
- MYL4 (myosin light chain 4)
- TMEM63A (transmembrane protein 63A)
- GNL3L (G protein nucleolar 3 like)
- CBL (Cbl proto-oncogene)
- ZNF37BP (zinc finger protein 37B, pseudogene)
- PBXIP1 (PBX homeobox interacting protein 1)
- UBQLN4 (ubiquilin 4)
- MAST4 (microtubule associated serine/threonine kinase family member 4)
- MIA2 (MIA SH3 domain ER export factor 2)
- RNFT1 (ring finger protein, transmembrane 1)
- UNC93B1 (unc-93B1 regulator of TLR signaling)
- KLF6 (KLF transcription factor 6)
- KCNK15 (potassium two pore domain channel subfamily K member 15)
- LMNB1 (lamin B1)
- RB1 (RB transcriptional corepressor 1)
- CTBP2 (C-terminal binding protein 2)
- DDIT3 (DNA damage inducible transcript 3)
- LPIN1 (lipin 1)
- COL9A2 (collagen type IX alpha 2 chain)
- HFE (homeostatic iron regulator)
- FDX1 (ferredoxin 1)
- PSMB2 (proteasome 20S subunit beta 2)
- CA4 (carbonic anhydrase 4)
- ZNF652 (zinc finger protein 652)

Decreased expression (97):
- ATG16L1 (autophagy related 16 like 1)
- CPTP (ceramide-1-phosphate transfer protein)
- MFAP2 (microfibril associated protein 2)
- FOXI1 (forkhead box I1)
- TM6SF1 (transmembrane 6 superfamily member 1)
- CLIP4 (CAP-Gly domain containing linker protein family member 4)
- MTG1 (mitochondrial ribosome associated GTPase 1)
- STX1A (syntaxin 1A)
- ORAI3 (ORAI calcium release-activated calcium modulator 3)
- TSNAXIP1 (translin associated factor X interacting protein 1)
- ZNF329 (zinc finger protein 329)
- SCMH1 (Scm polycomb group protein homolog 1)
- INPP1 (inositol polyphosphate-1-phosphatase)
- ZNF816 (zinc finger protein 816)
- CLCN2 (chloride voltage-gated channel 2)
- MATK (megakaryocyte-associated tyrosine kinase)
- KDM5C (lysine demethylase 5C)
- GK3 (glycerol kinase 3)
- DNMT3A (DNA methyltransferase 3 alpha)
- CENPO (centromere protein O)
- HSD17B14 (hydroxysteroid 17-beta dehydrogenase 14)
- FURIN (furin, paired basic amino acid cleaving enzyme)
- CHML (CHM like Rab escort protein)
- EDAR (ectodysplasin A receptor)
- RHBDF2 (rhomboid 5 homolog 2)
- ABL2 (ABL proto-oncogene 2, non-receptor tyrosine kinase)
- ARHGEF10L (Rho guanine nucleotide exchange factor 10 like)
- ARC (activity regulated cytoskeleton associated protein)
- CIDEC (cell death inducing DFFA like effector c)
- TFF2 (trefoil factor 2)
- MICAL1 (microtubule associated monooxygenase, calponin and LIM domain containing 1)
- KLK5 (kallikrein related peptidase 5)
- CASZ1 (castor zinc finger 1)
- OTUD3 (OTU deubiquitinase 3)
- GJA9 (gap junction protein alpha 9)
- ZNF205 (zinc finger protein 205)
- F3 (coagulation factor III, tissue factor)
- HOXA4 (homeobox A4)
- SETD1A (SET domain containing 1A, histone lysine methyltransferase)
- FGF23 (fibroblast growth factor 23)
- CORT (cortistatin)
- ZNF136 (zinc finger protein 136)
- CCP110 (centriolar coiled-coil protein 110)
- ZNF134 (zinc finger protein 134)
- TBC1D17 (TBC1 domain family member 17)
- SLC4A8 (solute carrier family 4 member 8)
- FAM184A (family with sequence similarity 184 member A)
- RPL10L (ribosomal protein L10 like)
- ALOX15 (arachidonate 15-lipoxygenase)
- S100A4 (S100 calcium binding protein A4)
- MAP3K6 (mitogen-activated protein kinase kinase kinase 6)
- SDC3 (syndecan 3)
- CNN2 (calponin 2)
- LZTS3 (leucine zipper tumor suppressor family member 3)
- APBB3 (amyloid beta precursor protein binding family B member 3)
- TBC1D19 (TBC1 domain family member 19)
- MRPS18C (mitochondrial ribosomal protein S18C)
- ANKRD40 (ankyrin repeat domain 40)
- SMPDL3B (sphingomyelin phosphodiesterase acid like 3B)
- ZNF551 (zinc finger protein 551)
- MTCL2 (microtubule crosslinking factor 2)
- LSM14B (LSM family member 14B)
- SNHG3 (small nucleolar RNA host gene 3)
- APOD (apolipoprotein D)
- ARHGEF17 (Rho guanine nucleotide exchange factor 17)
- SCD5 (stearoyl-CoA desaturase 5)
- POTEKP (POTE ankyrin domain family member K, pseudogene)
- CDK20 (cyclin dependent kinase 20)
- TLR5 (toll like receptor 5)
- RAD54L2 (RAD54 like 2)
- HMG20A (high mobility group 20A)
- GPR27 (G protein-coupled receptor 27)
- ACSL4 (acyl-CoA synthetase long chain family member 4)
- TTLL1 (TTL family tubulin polyglutamylase complex subunit L1)
- PIGN (phosphatidylinositol glycan anchor biosynthesis class N)
- CRYBG3 (crystallin beta-gamma domain containing 3)
- KCNF1 (potassium voltage-gated channel modifier subfamily F member 1)
- PC (pyruvate carboxylase)
- ZMAT5 (zinc finger matrin-type 5)
- POLR1G (RNA polymerase I subunit G)
- ARL15 (ARF like GTPase 15)
- STARD5 (StAR related lipid transfer domain containing 5)
- NFE2L3 (NFE2 like bZIP transcription factor 3)
- SNAI2 (snail family transcriptional repressor 2)
- GIT1 (GIT ArfGAP 1)
- PRAMEF11 (PRAME family member 11)
- ERCC6 (ERCC excision repair 6, chromatin remodeling factor)
- METTL16 (methyltransferase 16, RNA N6-adenosine)
- SPON2 (spondin 2)
- ASB9 (ankyrin repeat and SOCS box containing 9)
- TAF4B (TATA-box binding protein associated factor 4b)
- JMJD4 (jumonji domain containing 4)
- TMEM209 (transmembrane protein 209)
- NOL12 (nucleolar protein 12)
- POLR1F (RNA polymerase I subunit F)
- SUSD6 (sushi domain containing 6)
- TNRC6B (trinucleotide repeat containing adaptor 6B)
